BRD-K64800655_PHA-793887_LNCAP_3_h_1.11_um
Homo sapiens, Harmonizome dataset LINCS L1000 CMAP Signatures of Differentially Expressed Genes for Small Molecules

Set type: small molecule perturbation
Association: gene-small molecule associations by differential expression of gene following small molecule perturbation
Measurement: gene expression by L1000 assay

Increased expression (62):
MT1F, MT1H, ID2, 1060P11.3, SLC4A4, COCH, IFIT1, TLR4, IFITM1, SULT1C2, TSPAN8, SUB1, HBB, CRYAB, DMBT1, SCNN1A, HAPLN1, DNAJC12, LDOC1, SLC25A13, NES, IFIT3, RAMP1, RGS4, CFD,
EIF5A, CA12, NLGN4X, MAGEA3, RGS5, CA2, LGALS3BP, PRKAR2B, SEL1L3, EPHA3, STK17A, LTBP1, SERPINA1, WFDC2, CKB, EPCAM, MAGEA6, MX2, NPY1R, CFB, KDM5A, KDM3A, MT1E, SERPINE2, SORD,
TTC39A, ISG15, FHL1, TFF3, MT1G, LRRFIP1, TFF1, GSTT1, FAS, SYNGR3, TFPI, DIRAS3

Decreased expression (59):
- SNAP25 (synaptosome associated protein 25)
- PSRC1 (proline and serine rich coiled-coil 1)
- CDC25A (cell division cycle 25A)
- CKAP4 (cytoskeleton associated protein 4)
- NQO1 (NAD(P)H quinone dehydrogenase 1)
- IDI1 (isopentenyl-diphosphate delta isomerase 1)
- CCNF (cyclin F)
- TACSTD2 (tumor associated calcium signal transducer 2)
- ADRB2 (adrenoceptor beta 2)
- CAV1 (caveolin 1)
- CDCA4 (cell division cycle associated 4)
- HNRNPDL (heterogeneous nuclear ribonucleoprotein D like)
- HOPX (HOP homeobox)
- ADM (adrenomedullin)
- RAD23B (RAD23 nucleotide excision repair protein B)
- CD69 (CD69 molecule)
- CD163 (CD163 molecule)
- AURKB (aurora kinase B)
- HPGD (15-hydroxyprostaglandin dehydrogenase)
- HERPUD1 (homocysteine inducible ER protein with ubiquitin like domain 1)
- ATP2B4 (ATPase plasma membrane Ca2+ transporting 4)
- CCNA2 (cyclin A2)
- ECM1 (extracellular matrix protein 1)
- CXCL14 (C-X-C motif chemokine ligand 14)
- KRT14 (keratin 14)
- PMM2 (phosphomannomutase 2)
- HMOX1 (heme oxygenase 1)
- PFKFB3 (6-phosphofructo-2-kinase/fructose-2,6-biphosphatase 3)
- SNAI2 (snail family transcriptional repressor 2)
- SCGB1D2 (secretoglobin family 1D member 2)
- COL15A1 (collagen type XV alpha 1 chain)
- LMO4 (LIM domain only 4)
- CDKN2C (cyclin dependent kinase inhibitor 2C)
- TCF7L2 (transcription factor 7 like 2)
- CAMK2N1 (calcium/calmodulin dependent protein kinase II inhibitor 1)
- IGL (immunoglobulin lambda locus)
- EIF5 (eukaryotic translation initiation factor 5)
- KLK6 (kallikrein related peptidase 6)
- ITGA6 (integrin subunit alpha 6)
- LPAR6 (lysophosphatidic acid receptor 6)
- CXCL13 (C-X-C motif chemokine ligand 13)
- IGHM (immunoglobulin heavy constant mu)
- MYC (MYC proto-oncogene, bHLH transcription factor)
- KLK10 (kallikrein related peptidase 10)
- TYRP1 (tyrosinase related protein 1)
- IL1R1 (interleukin 1 receptor type 1)
- GATA3 (GATA binding protein 3)
- RGCC (regulator of cell cycle)
- IARS2 (isoleucyl-tRNA synthetase 2, mitochondrial)
- CCNE2 (cyclin E2)
- IGKV4-1 (immunoglobulin kappa variable 4-1)
- TFAP2A (transcription factor AP-2 alpha)
- ZFP36L2 (ZFP36 like 2 zinc finger CCCH-type)
- SPP1 (secreted phosphoprotein 1)
- RGS1 (regulator of G protein signaling 1)
- TBC1D9 (TBC1 domain family member 9)
- SERPINB2 (serpin family B member 2)
- RHOBTB3 (Rho related BTB domain containing 3)
- AUTS2 (activator of transcription and developmental regulator AUTS2)
